Set: Thymol_SNU-423
Species: Homo sapiens
Database: Harmonizome dataset Tahoe Therapeutics Tahoe 100M Perturbation Atlas
Description: Thymol perturbation in SNU-423 cell line (Tahoe Therapeutics)
Set type: drug perturbation
Association: gene-drug perturbation associations by differential expression of gene following drug perturbation
Measurement: gene expression by RNA-seq

Increased expression (100):
DCBLD2, CD44, VCAN, TRIO, HIF1A, ELL2, EDIL3, NAMPT, ITGA2, ANXA2, ZNF292, PDE10A, NAV2, ARRDC3, FNDC3B, HSP90AB1, SOD2, MYOF, PLOD2, JMJD1C, MXI1, SPTBN1, STC1, ZMIZ1, FN1,
ITGB1, UBA6, VEGFA, TENT5A, LDHA, ICAM1, LAMP2, SPAG9, SMAD3, UGCG, SYNJ2, HIVEP2, YWHAZ, FTH1, ATP13A3, P4HA1, ETS1, MKI67, COL6A3, KMT2E, RUNX1, GOLGA4, MBNL1, GBE1, ESYT2,
RB1CC1, HELZ, HSP90AA1, FNIP1, CDCP1, ERRFI1, MMP12, USP9X, CTNNB1, ANXA5, ANKRD28, IQCJ-SCHIP1, MSN, LRRFIP1, AHR, AKAP9, PRELID2, OGA, FRMD4A, NR3C1, TXNIP, KLF7, SLC35F3, ALCAM, IL1RAPL1,
SMYD3, ATXN1, PTBP3, LPP, THBS1, FOXO3, IL6ST, PCLO, SLC41A2, PKM, PAWR, PLPP3, ASAP1, TLN1, NGLY1, KLF6, BCAR3, PGK1, DST, IL1RAP, WTAP, SNX9, SFRP1, ERO1A, RBMS3

Decreased expression (100):
- TMSB10 (thymosin beta 10)
- TPT1 (tumor protein, translationally-controlled 1)
- VIM (vimentin)
- HLA-B (major histocompatibility complex, class I, B)
- PAPPA (pappalysin 1)
- IER3 (immediate early response 3)
- HLA-A (major histocompatibility complex, class I, A)
- HSPA5 (heat shock protein family A (Hsp70) member 5)
- RPS24 (ribosomal protein S24)
- PTMA (prothymosin alpha)
- AGAP1 (ArfGAP with GTPase domain, ankyrin repeat and PH domain 1)
- GLIS3 (GLIS family zinc finger 3)
- MT2A (metallothionein 2A)
- HMGA2 (high mobility group AT-hook 2)
- SPARC (secreted protein acidic and cysteine rich)
- RPS23 (ribosomal protein S23)
- RPL9 (ribosomal protein L9)
- ENO2 (enolase 2)
- HSP90B1 (heat shock protein 90 beta family member 1)
- INTS6 (integrator complex subunit 6)
- RPL23 (ribosomal protein L23)
- RPS21 (ribosomal protein S21)
- RPLP2 (ribosomal protein lateral stalk subunit P2)
- TMEM132D (transmembrane protein 132D)
- RPL26 (ribosomal protein L26)
- RPL35A (ribosomal protein L35a)
- RPL37A (ribosomal protein L37a)
- FTL (ferritin light chain)
- COL1A1 (collagen type I alpha 1 chain)
- SOX5 (SRY-box transcription factor 5)
- EGR1 (early growth response 1)
- ACTG1 (actin gamma 1)
- NRN1 (neuritin 1)
- CTSD (cathepsin D)
- ARFGAP3 (ARF GTPase activating protein 3)
- RPL36A (ribosomal protein L36a)
- EIF1 (eukaryotic translation initiation factor 1)
- RPS3 (ribosomal protein S3)
- NABP1 (nucleic acid binding protein 1)
- RPL34 (ribosomal protein L34)
- STC2 (stanniocalcin 2)
- BICC1 (BicC family RNA binding protein 1)
- RPS19 (ribosomal protein S19)
- ZMYND8 (zinc finger MYND-type containing 8)
- CDH13 (cadherin 13)
- RPS14 (ribosomal protein S14)
- RPS4X (ribosomal protein S4 X-linked)
- P4HB (prolyl 4-hydroxylase subunit beta)
- FAM20C (FAM20C golgi associated secretory pathway kinase)
- RPS10 (ribosomal protein S10)
- RPL28 (ribosomal protein L28)
- COL6A1 (collagen type VI alpha 1 chain)
- RPL19 (ribosomal protein L19)
- RPL36 (ribosomal protein L36)
- RIGI (RNA sensor RIG-I)
- RPL11 (ribosomal protein L11)
- RPS27A (ribosomal protein S27a)
- TNS3 (tensin 3)
- ZCCHC7 (zinc finger CCHC-type containing 7)
- BMPR2 (bone morphogenetic protein receptor type 2)
- RPL38 (ribosomal protein L38)
- N4BP2L2 (NEDD4 binding protein 2 like 2)
- IFI6 (interferon alpha inducible protein 6)
- COL7A1 (collagen type VII alpha 1 chain)
- CANX (calnexin)
- MT1X (metallothionein 1X)
- DIAPH2 (diaphanous related formin 2)
- RPL32 (ribosomal protein L32)
- BTG1 (BTG anti-proliferation factor 1)
- ASTN2 (astrotactin 2)
- MARCKS (myristoylated alanine rich protein kinase C substrate)
- COL6A2 (collagen type VI alpha 2 chain)
- RPL31 (ribosomal protein L31)
- PDE4D (phosphodiesterase 4D)
- FUT8 (fucosyltransferase 8)
- IGFBP3 (insulin like growth factor binding protein 3)
- TCEAL9 (transcription elongation factor A like 9)
- ADAM12 (ADAM metallopeptidase domain 12)
- ISG15 (ISG15 ubiquitin like modifier)
- TMEM158 (transmembrane protein 158)
- EEF2 (eukaryotic translation elongation factor 2)
- GNB1 (G protein subunit beta 1)
- S100A9 (S100 calcium binding protein A9)
- CP (ceruloplasmin)
- UQCRB (ubiquinol-cytochrome c reductase binding protein)
- MIDN (midnolin)
- SLC16A3 (solute carrier family 16 member 3)
- ABI3BP (ABI family member 3 binding protein)
- RPS11 (ribosomal protein S11)
- ATG7 (autophagy related 7)
- SERINC3 (serine incorporator 3)
- GNAS (GNAS complex locus)
- ZDHHC14 (zDHHC palmitoyltransferase 14)
- TRMT11 (tRNA methyltransferase 11)
- UTRN (utrophin)
- PRKG1 (protein kinase cGMP-dependent 1)
- LRRC23 (leucine rich repeat containing 23)
- SPDYA (speedy/RINGO cell cycle regulator family member A)
- EFCAB13 (EF-hand calcium binding domain 13)
- TOMM20 (translocase of outer mitochondrial membrane 20)
